LJP006 HS578T 24H-AZD-8055-3.33
Homo sapiens, Enrichr library LINCS L1000 Chem Pert

Set type: genes differentially expressed after treatment with a drug or compound
Resource: https://clue.io/

Up-regulated or higher (104):
CD24 COLEC11 PNRC1 KHDRBS3 F2RL1 SOX4 CCND1 FNBP1 ETS2 GPNMB PROM1 NINL HDAC6 STAB1 RNF44 SERPINF1 WDR13 PTPRO CDK19 PIK3IP1 CTSK H3-3B CHI3L1 DNAJB2 GULP1
IRS2 CCNG2 HLA-DPA1 MAFF SEMA6A KLHL24 ANKRD36B MIR22HG AGTPBP1 COL18A1 NPIPB3 OPTN KLHL21 WASHC4 NPTX2 ZNF292 NPC1 CAMLG EGFR HMGA2 H2AC25 N4BP2L1 SCD5 CCN2 FAM171A1
CIRBP CEP68 KRT23 ANXA4 EGR1 KLF7 VNN1 VAT1 SOD2 GCC2 MNT TFPI2 CLGN SH3BP5 AZGP1 GABRP FN1 TRAK2 ANGPTL2 NR4A2 TM4SF1 PILRB IGBP1 GPRC5B NPDC1
ADIRF LPAR6 CLEC2B BTG1 GALC F2R ARG1 MFGE8 ST18 LXN F13A1 BCL11A STX1A CRABP1 CSNK2A2 SYNE3 SAT1 ASS1 EFNA1 DKK1 PLIN2 HOXD1 FOSB CP P4HTM
CXADR PDE9A ZNF277 RGS10

Down-regulated or lower (132):
- AARS1 (alanyl-tRNA synthetase 1)
- ABCD3 (ATP binding cassette subfamily D member 3)
- AKR1B10 (aldo-keto reductase family 1 member B10)
- AKR1C1 (aldo-keto reductase family 1 member C1)
- AKR1C2 (aldo-keto reductase family 1 member C2)
- AKR1C3 (aldo-keto reductase family 1 member C3)
- AKR7A2 (aldo-keto reductase family 7 member A2)
- ALDH1A1 (aldehyde dehydrogenase 1 family member A1)
- ALDH3A1 (aldehyde dehydrogenase 3 family member A1)
- AQP3 (aquaporin 3 (Gill blood group))
- ASNS (asparagine synthetase (glutamine-hydrolyzing))
- ASPH (aspartate beta-hydroxylase)
- ATP2A2 (ATPase sarcoplasmic/endoplasmic reticulum Ca2+ transporting 2)
- BAG2 (BAG cochaperone 2)
- BCAT1 (branched chain amino acid transaminase 1)
- BCHE (butyrylcholinesterase)
- BNIP3 (BCL2 interacting protein 3)
- BST2 (bone marrow stromal cell antigen 2)
- CDC25A (cell division cycle 25A)
- CDC6 (cell division cycle 6)
- CDH2 (cadherin 2)
- CDK2 (cyclin dependent kinase 2)
- CFH (complement factor H)
- CFI (complement factor I)
- CKAP4 (cytoskeleton associated protein 4)
- CLIC3 (CLIC family member 3)
- COL1A2 (collagen type I alpha 2 chain)
- CRELD2 (CRELD disulfide isomerase 2)
- CSRP2 (cysteine and glycine rich protein 2)
- CTPS1 (CTP synthase 1)
- CTSZ (cathepsin Z)
- CYB5A (cytochrome b5 type A)
- CYP1B1 (cytochrome P450 family 1 subfamily B member 1)
- DCXR (dicarbonyl and L-xylulose reductase)
- DDIT4 (DNA damage inducible transcript 4)
- DHCR24 (24-dehydrocholesterol reductase)
- DTL (denticleless E3 ubiquitin protein ligase adapter)
- DUT (deoxyuridine triphosphatase)
- EDEM1 (ER degradation enhancing alpha-mannosidase like protein 1)
- EIF4EBP1 (eukaryotic translation initiation factor 4E binding protein 1)
- EMP3 (epithelial membrane protein 3 (MAM blood group))
- ENO1 (enolase 1)
- FEN1 (flap structure-specific endonuclease 1)
- FKBP14 (FKBP prolyl isomerase 14)
- FOLR1 (folate receptor alpha)
- GALNT1 (polypeptide N-acetylgalactosaminyltransferase 1)
- GATM (glycine amidinotransferase)
- GBP1 (guanylate binding protein 1)
- GINS1 (GINS complex subunit 1)
- GINS2 (GINS complex subunit 2)
- GSTM3 (glutathione S-transferase mu 3)
- GSTP1 (glutathione S-transferase pi 1)
- GSTT1 (glutathione S-transferase theta 1)
- HEG1 (heart development protein with EGF like domains 1)
- HMGCS1 (3-hydroxy-3-methylglutaryl-CoA synthase 1)
- ICMT (isoprenylcysteine carboxyl methyltransferase)
- IFITM2 (interferon induced transmembrane protein 2)
- IFRD2 (interferon related developmental regulator 2)
- IGFBP5 (insulin like growth factor binding protein 5)
- LRRC59 (leucine rich repeat containing 59)
- LSM4 (LSM4 homolog, U6 small nuclear RNA and mRNA degradation associated)
- LYZ (lysozyme)
- MARS1 (methionyl-tRNA synthetase 1)
- MCM2 (minichromosome maintenance complex component 2)
- MCM3 (minichromosome maintenance complex component 3)
- MCM5 (minichromosome maintenance complex component 5)
- MLLT11 (MLLT11 transcription factor 7 cofactor)
- MSMO1 (methylsterol monooxygenase 1)
- MTHFD2 (methylenetetrahydrofolate dehydrogenase (NADP+ dependent) 2, methenyltetrahydrofolate cyclohydrolase)
- MYBL2 (MYB proto-oncogene like 2)
- MYCBP (MYC binding protein)
- NEFL (neurofilament light chain)
- NME1 (NME/NM23 nucleoside diphosphate kinase 1)
- NR2F2 (nuclear receptor subfamily 2 group F member 2)
- NUP98 (nucleoporin 98 and 96 precursor)
- PAICS (phosphoribosylaminoimidazole carboxylase and phosphoribosylaminoimidazolesuccinocarboxamide synthase)
- PCLAF (PCNA clamp associated factor)
- PCNA (proliferating cell nuclear antigen)
- PDIA3 (protein disulfide isomerase family A member 3)
- PDIA4 (protein disulfide isomerase family A member 4)
- PEX11A (peroxisomal biogenesis factor 11 alpha)
- PGAM1 (phosphoglycerate mutase 1)
- PGC (progastricsin)
- PGD (phosphogluconate dehydrogenase)
- PHGDH (phosphoglycerate dehydrogenase)
- PIR (pirin)
- PITX1 (paired like homeodomain 1)
- PLAC8 (placenta associated 8)
- PLOD2 (procollagen-lysine,2-oxoglutarate 5-dioxygenase 2)
- PNP (purine nucleoside phosphorylase)
- POLE2 (DNA polymerase epsilon 2, accessory subunit)
- PPP1R3C (protein phosphatase 1 regulatory subunit 3C)
- PRDX1 (peroxiredoxin 1)
- PSAT1 (phosphoserine aminotransferase 1)
- PSPH (phosphoserine phosphatase)
- PYCR1 (pyrroline-5-carboxylate reductase 1)
- RAB5IF (RAB5 interacting factor)
- RANBP1 (RAN binding protein 1)
- RARRES1 (retinoic acid receptor responder 1)
- RFC2 (replication factor C subunit 2)
- RGS1 (regulator of G protein signaling 1)
- RNH1 (ribonuclease/angiogenin inhibitor 1)
- RPN2 (ribophorin II)
- RRM2 (ribonucleotide reductase regulatory subunit M2)
- RTN1 (reticulon 1)
- S100A8 (S100 calcium binding protein A8)
- SDF2L1 (stromal cell derived factor 2 like 1)
- SELENOT (selenoprotein T)
- SFTPA2 (surfactant protein A2)
- SFTPB (surfactant protein B)
- SHMT2 (serine hydroxymethyltransferase 2)
- SKP2 (S-phase kinase associated protein 2)
- SLC16A3 (solute carrier family 16 member 3)
- SLC1A4 (solute carrier family 1 member 4)
- SLC7A11 (solute carrier family 7 member 11)
- SLPI (secretory leukocyte peptidase inhibitor)
- SNRNP25 (small nuclear ribonucleoprotein U11/U12 subunit 25)
- SPP1 (secreted phosphoprotein 1)
- SQLE (squalene epoxidase)
- SRGN (serglycin)
- TACSTD2 (tumor associated calcium signal transducer 2)
- TFRC (transferrin receptor)
- TIMELESS (timeless circadian regulator)
- TMEM14A (transmembrane protein 14A)
- TMEM255A (transmembrane protein 255A)
- TMEM47 (transmembrane protein 47)
- TRIM16 (tripartite motif containing 16)
- TUBG1 (tubulin gamma 1)
- TXN (thioredoxin)
- WNT5A (Wnt family member 5A)
- YARS1 (tyrosyl-tRNA synthetase 1)
- ZWINT (ZW10 interacting kinetochore protein)
